Gene list: MAP2K3 knockdown 96h HEPG2
Species: Homo sapiens
Database: Enrichr library L1000 Kinase and GPCR Perturbations
Set type: genes differentially expressed after knockdown, knockout, mutation or overexpression of the named gene
Resource: https://clue.io/

Up-regulated or higher (300):
ACOXL, ACTB, ADAM11, ADARB1, ADCY2, ADRB1, AFF2, ALDH7A1, ALPK1, ALX4, AMELX, AMZ2, AP3B1, APIP, APOE, ARHGEF15, ASH1L, ATAD5, ATF7IP2, ATG7, ATP4A, AVPR1A, BAIAP3, BEX1, BFAR,
BGN, BRD7, C11orf71, C4BPB, CACNA1H, CACNA1I, CACNG5, CALB2, CAT, CBLB, CBLC, CBX4, CCDC85B, CCHCR1, CCT8, CCZ1, CD226, CDC37, CDK16, CFAP46, CFI, CFP, CFTR, CIDEB, CIITA,
CILK1, CLEC4E, CLOCK, CNGA1, CNGB1, CNTN6, CNTNAP3B, COIL, COL4A4, COQ7, CORO7, COX7A2, CPSF4, CR1, CRELD1, CRHR1, CRX, CSPP1, DCAF7, DDR1-DT, DISC1, DLGAP1, DLX4, DNAH2, DNAI4,
DNMT3L, DOC2B, DOCK6, DOP1B, DPY19L1P1, DVL2, EFCC1, EHF, ENPP1, EPPIN, EPX, ERCC1, F2RL2, FAM120C, FAM224A, FBXO38, FBXW11, FLJ13224, FN3K, FRMD4A, FSTL4, FUT3, FYN, GADD45A, GALT,
GJA9, GNG13, GP6, GPR4, GPX3, GRIK4, GRIN2B, GRM2, GSTA3, GVINP1, H3-4, H4C7, HARS1, HCG9, HCK, HCRTR1, HDAC4, HES1, HOXB1, HS3ST1, HS6ST1, HSD17B11, HSPBP1, HYMAI, ICOSLG,
IDH2, IFNA16, IFNA5, IL23A, IMPG2, IQSEC3, ISOC2, ITGA9, ITPKA, ITSN1, KCNE2, KCNJ5, KCNJ9, KCNMA1, KCTD20, KERA, KIAA1654, KIF25-AS1, KIR3DX1, KIZ, KLF12, KLHL3, KPNB1, LCMT2, LILRP2,
LOC100131298, LOC100131510, LOC100287590, LOC57399, LOC729164, LPCAT4, LRRC3, LZTFL1, MACROH2A1, MAMLD1, MAP2K7, MAPK4, MAPK8IP1, MBD1, MC2R, MCM3AP-AS1, MED25, MFSD6, MICOS10P1, MRNIP, MSL3, MTIF2, MTNR1A, MTTP, MUSK,
NAT9, NBR2, NCF1C, NCK1, NDOR1, NFATC4, NFKB2, NOSIP, NOX3, NRIP2, NSA2, NSUN6, NUDT7, NUP153, NXPH3, OLFM1, OPRD1, OPRM1, OPRPN, OR1F2P, OR7E14P, OSBPL9, OTOF, P4HB, PAX1,
PAX3, PAX5, PCDHGA11, PCDHGA3, PCDHGA8, PDC, PDCD1LG2, PDE5A, PELO, PGC, PGP, PHF14, PIK3R2, PKNOX2, PLA2G10, PLA2G3, PLCL2, POM121L2, PPP2R5C, PPP5C, PREX2, PRPF40A, PRY, PSMD12, PTAFR,
PTCD2, PTGIR, PYCR3, RAB40AL, RACK1, RALGPS2, RAPSN, RARA, RFX1, RPL35A, RTEL1, RUBCNL, SARDH, SCML1, SCNN1A, SF3A2, SFSWAP, SIRT6, SLC22A13, SLC25A30, SLC35F6, SLC66A3, SLC8A1, SMARCA5, SNAPC3,
SNHG20, SPAM1, SPATA6, SRP19, SRSF1, SSTR4, ST7, ST8SIA1, STXBP1, SUZ12P1, SYK, SYN2, TAF1, TAF11, TAS2R16, TAS2R8, TBC1D2B, TBCCD1, TBL3, TEX12, TEX41, TGS1, THOC2, TIAM2, TMEM94,
TOP3B, TRAPPC11, TRAPPC9, TREX2, TRIM31, TRMT9B, TSHZ2, TSNAXIP1, TTTY15, UBXN4, UNC5C, USH2A, USP34, USP53, UTY, VNN3P, VPS13D, WARS2, WASHC3, XYLB, ZEB2, ZNF33B, ZNF460, ZNF550, ZNF79

Down-regulated or lower (300):
KCNK10, NEURL1, RNASEH2A, PLSCR1, DDRGK1, NENF, ACAD10, HIF1AN, UBR5, SHPK, VDAC2, SEL1L, CENPI, B9D1, RGS20, C1orf105, FAAP100, DDX27, FOXO1, ZNF783, PLOD1, KLHDC10, SCN3A, DDOST, GLP1R,
SEC61A2, MAPK13, DDR1, CRYBB2, ARCN1, ADGRL1, SLC18A3, PCSK7, MPL, DR1, HSPA12A, MON2, AURKA, ATP6V1B1, PPIB, C1orf50, CTDSP1, EDEM2, PRL, KCNH1, HAAO, RPS15A, NCKIPSD, HAO2, MYH8,
CCDC9, LRRC14, SUPT16H, TBL1XR1, GDF15, ABI2, PCIF1, SLC44A1, SH3TC2, PRORP, NRP1, MRPS11, SQSTM1, GDF5, SLC9A5, SLC49A3, LOC145678, SPG21, LDAF1, SERINC3, MGAT3, KCNA4, KCTD2, CLCC1, GLRA1,
FBXO42, TYRO3, RAB3IL1, DDX19A, CPA2, PIGO, RGS14, NEDD4, ENOSF1, RPUSD2, EMC3, DIO3, RPS23, CD300C, RPS10, BMP8A, PPIP5K1, CHRD, MTMR9, AAGAB, TRIB1, MRPL49, CD47, OGDHL, BRF1,
LOC441601, FOXJ3, SHARPIN, DPF2, SLC25A42, MRPS22, KCNK7, KCNF1, BORA, SDC1, DCAKD, SOCS3, RTCA, RPLP1, SEMA3B, ELMO3, NTN3, ITM2B, HERC3, ZNF408, XPO4, ZDHHC13, ATXN1, CCDC134, RAD54L2,
MAP6D1, ADAM20, CNIH3, ASIC1, PRDM11, CDKN3, ZNF266, MAP4K2, NLRP2, POLA1, TAF2, PCDH1, NHERF4, NPLOC4, RPL30, IL1RAP, RPS13, TMEM109, RPS4X, AP2A2, DLEU2, GTF2B, KIF15, PAAF1, TCP10L3,
CRY2, VEGFC, AOC2, SFT2D2, SLC22A17, UQCC1, PUM3, RXRA, RPL39, MYL10, LYPD1, IMPDH2, SLC25A44, PTPRM, ALDH3B1, ENTR1, TMED5, CCDC93, ICE2, RAG2, SLC2A8, NCBP1, JUNB, TTC38, STT3A,
DICER1, TRMO, PKMYT1, GUK1, DLGAP5, DNAJC8, NAA80, ADAMTS13, PEX14, KCNAB3, MED8, LAMP1, HTR6, ATP5MC3, ZNF771, SDHB, ZNF3, ATAD3A, REEP2, RND3, NIN, CDC14B, ZBP1, ANAPC15, ASIC4,
CHRNA10, DBH, SMG5, LIMK1, GSR, KLHL1, HPS1, BLM, CCDC85C, RPS18, RPL6, G6PC1, CDR2L, TINF2, HDAC6, ATP6V0A2, DDX43, PSD, HIRA, NECTIN1, FBXL18, GRIP2, ENTPD2, MINPP1, PSMC3IP,
JPH2, JMJD7, RPLP0, AP3S2, RPL21, RPL41, AZGP1P1, DYNC1LI1, SGMS1, CEP43, KCNA5, PEX1, TENM1, SNU13, STAG2, KRT19P2, ELL2, EIF3J, RPL7A, VSX1, FKBP2, USP19, TBX19, SPTB, BNIP1,
FKBP6, MAGEC3, RPL32, EIF6, NOL9, PLEKHF1, SATB1, ERI2, NPAS1, CABP2, ZPR1P1, DGKE, SIRAL2, CPLX2, GLRX2, TUBA1B, TRMT61A, RPL27, OSBPL10, PSMA1, IGF2BP3, GRIN2D, ADCY1, NR1I3, RASA3,
NCR1, GNRH2, TLX3, APPL2, RNF7, PKP1, FAM168A, PHF2, FAT1, SALL1, TMCC2, ARL2BP, PTPN9, NEU1, EEF1A1, SCNN1D, ZNF358, LCAT, FGF18, HTR7P1, CLASP2, POLR2A, SURF2, RBM15B, TSR2
